# CPC018 ASC 24H-bd 1047 dihydrobromide-10.0

Organism: Homo sapiens
Source: Enrichr library LINCS L1000 Chem Pert
Set type: genes differentially expressed after treatment with a drug or compound
Resource: https://clue.io/

Up-regulated or higher (30):
CACNA1G, WFDC8, NRG1, CACNA1H, RRP1B, TRAK2, RPA2, AURKA, WASHC3, ECEL1, NOX4, TAFAZZIN, LIMCH1, PRPF4, REEP5, H2BC8, FOXM1, ALDH3A2, CDH3, DHRS7, CPA2, SYNRG, CDK10, CREB3L1, CRELD2,
CTNNAL1, ITGA2B, CYCS, ETS1, ATG9A

Down-regulated or lower (49):
ABCC8, ACADL, ACOX1, ADGRB1, AHCYL2, ANKRA2, ANXA11, APRT, ARMCX6, ARPP19, ASAP3, ASS1, ATP6V0C, ATP6V0E1, BAHD1, BFAR, CACNA1I, CCDC91, CD53, CD6, CD7, CDH2, CFLAR, CHIC2, CNOT3,
CNOT8, CXCR3, DENR, DNAJB5, DPT, DSG2, ESRRA, FUBP1, GP9, IFI44L, IL1R1, INPP4B, LOC100287387, LYST, NUMA1, POLE2, PPAT, PVRIG, RABEPK, WDR26, WIPI1, ZSCAN18, ZSCAN2, ZSWIM1
